Set: 24hr acetazolamide
Species: Rattus norvegicus
Database: Enrichr library TG GATES 2020
Set type: genes differentially expressed in rat or human cells and tissues after a compound
Resource: https://toxico.nibiohn.go.jp/english/

Genes (380):
Acer2 Ackr4 Acly Acot12 Acsf2 Acsl5 Actc1 Adamts9 Adipor2 Afp Agk Aimp1 Akap1 Aldh1b1 Aldh5a1 Ankrd33b Anxa2 Anxa3 Aplp2 Apol9a Aqp7 Arhgap11a Arhgef26 Arl6 Arrdc3
Asap2 Asf1a Aspa Aspm Atosa Aurka Aurkb Avpi1 Baiap2l1 Bcar3 Bex3 Birc5 Bkgd Bmp2k Bub1 C2h4orf46 C5l1 Ca14 Ca3 Calml4 Capn5 Cbx1 Ccdc66 Ccl26 Ccna2
Ccnb1 Ccnb2 Ccnl2 Cd300a Cd38 Cdc20 Cdc42ep4 Cdca3 Cdca8 Cdkn3 Cenpf Cenpk Cenpn Cep164 Cep70 Cfl2 Cgn Chek1 Cimap1b Cks2 Cldn25 Cmss1 Cmtm6 Col13a1 Col1a1
Col1a2 Coq10b Cpt1a Csrp1 Ctps1 Ctss Cwc25 Cxcl12 Cyp26a1 Dab2 Dapk1 Ddah1 Ddx17 Ddx39b Depdc1 Dlgap5 Dnajb1 Dnph1 Dph5 Dpyd Dscc1 Dusp7 Dut Ech1 Ect2
Lbp Eif4ebp3 Elovl5 Elovl6 Emp1 Enc1 Ephx1 Ephx2 Esm1 Exph5 Fabp2 Fads1 Fam107b Fasn Fer1l5 Fkbp5 Flna Fmo3 Fmo5 Foxo1 Foxo3 G0s2 Gadd45g Gadl1 Gale
Gar1 Gin1 GM4961 Gnb1l Gpcpd1 Gpd2 Gpr146 Gramd4 Gtf2i Gucy1b2 H1f0 H6pd Hacl1 Harbi1 Haus4 Hdhd2 Herpud1 Hes1 Hmgn3 Hmmr Hnrnpa1 Hnrnpa2b1 Hoxb6 Hpgd Hspa4l
Hycc2 Hyls1 Hyou1 Igsf10 Il13ra2 Il1r1 Il1rn Il6r Il6st Inhbb Irf2bp2 Irx1 Itga6 Itgb3bp Jam2 Junb Kif11 Kif20a Kif20b Kif22 Kif23 Klf13 Klf15 Klf3 Klf9
Knstrn Krcc1 Lancl1 Laptm4b Lcmt1 Cdk1 Leo1 Letm1 Lgals1 Lmnb1 Lmo7 LOC100909928 LOC100910558 LOC100912167 LOC501038 Lox Loxl2 Lpin1 Lpl Lrp5 Lurap1l Mafg Map4k4 Marcks Mbip
Mcm4 Mcm6 Mdh1 Me1 Mfsd2a Mgll Mki67 Mnat1 Mnd1 Mpeg1 Mpzl2 Mrm2 Mst1 Mt2 Mybl1 Dtnb N4bp2l1 Nampt Ncaph Nedd9 Nek9 Nfe2l2 Nit1 Nme1 Nnmt
Nop58 Nr1d1 Nr1i3 Nrbp2 Nrep Nrip1 Nsd3 Nsdhl Nup205 Nusap1 Oas1a Oasl2 Olr59 Osbpl11 Otub2 P2ry2 Pald1 Pclaf Pcp4l1 Pdgfrb Pdxkl1 Per1 Per2 Phlda3 Phldb2
Pigo Pklr Pla2g12a Plcxd2 Plgrkt Plin2 Plk4 Ppfibp2 Ppia Ppil3 Ppox Ppp1r14a Ppp1r15a Pptc7 Prc1 Prkaca Prkar2a Prxl2c Psat1 Psip1 Pspc1 Pstpip1 Ptprf Pttg1 Pxdn
Pyroxd2 R3hdm2 Rab3ip Racgap1 Rapgef5 Rbfa Rbl1 Rbmxl1 Rcan2 Retreg1 Rfc4 Rfwd3 Rnf125 Rpa1 Rprm Rrm1 RT1-Da Rwdd3 S100a6 Sack1d Saxo6 Scd Scly Scn1b Sdc4
Sel1l Serpina3n Serpina6 Sgf29 Sgk1 Shcbp1 Ska1 Slc13a4 Slc16a10 Slc17a3 Slc25a12 Slc25a25 Slc2a5 Slc34a2 Slc38a2 Slc39a10 Slc39a14 Slc6a6 Slco1b2 Smc2 Snrk Snrnp48 Sox4 Spa17 Spats2l
Spc24 Spc25 Spic Spink1 Srek1 Srsf1 Srxn1 St3gal1 Stambpl1 Stat3 Steap3 Sub1 Taf11l1 Tagln Tcf19 Tdrp Tent2 Timeless Tkfc Tkt Tmem106b Tmem120a Tmem150c Tmem248 Tnfaip8l1
Tnfrsf9 Tnfsf13 Tom1l2 Top2a Tor3a Tpm2 Trim36 Trim59 Tsc22d1 Tsc22d3 Tstd3 Ttk Tubb4b Tubb5 Tubb6 Tusc3 Tyms Uba7 Ube2c Umps Urad Usp18 Vars2 Vbp1 Veph1
Xpo1 Zfp367 Zfp518a Zfp955a ZNF436
